Y15 23627197 human GSE43452 sample 2553
Homo sapiens, Enrichr library Drug Perturbations from GEO

Study: GSE43452
Set type: genes differentially expressed after treatment with a drug or compound
Resource: http://www.ncbi.nlm.nih.gov/geo/

Up-regulated or higher (365):
ABCB9, ABCC3, ABTB2, ACTA2, ADM, ADM2, AEN, AIFM2, AIRIM, AKAP8L, AKR1B10, AKR1C3, ALKBH3, ANGPTL2, ANKRA2, ARC, ARHGEF2, ARMC7, ASNS, ASS1, ATF3, ATG101, ATP2B1-AS1, AVPI1, BEGAIN,
BEX2, BHLHE40, BRD2, BRF2, BRPF1, BRSK1, BTG1, BTG2, C9orf152, CBS, CBX4, CCDC174, CCDC51, CCDC59, CD55, CDKN1A, CEBPB, CEBPG, CEP95, CES2, CGB5, CHAC1, CHMP1B, CIC, CITED2,
CLCF1, CLDN1, CLDN15, CLP1, CMBL, COQ8A, CPEB4, CREBRF, CSNK2A2, CSRNP1, CTH, CYSTM1, DDB2, DDIT3, DDIT4, DEDD2, DNAJB9, DNAL4, DNASE2, DRAM1, DSG3, DUSP1, DUSP14, DUSP3, DUSP5,
DYRK3, E2F7, EAF1, EEIG1, EFNB1, EGR1, EIF1, EIF1B, EPAS1, EPB41L4A-AS1, EREG, ESM1, F3, FA2H, FAM167A, FAM43A, FBN2, FERMT1, FLNC, FNBP4, FOS, FOSB, FSTL3, FTH1, FTH1P3,
FTL, GABARAPL1, GADD45A, GADD45B, GADD45G, GALR2, GARS1, GDF15, GNA15, GNPDA1, GSPT2, GTF2B, H1-0, H1-2, H2AC18, H2AC19, H2AC20, H2AC6, H2AJ, H2BC21, H2BC5, HBEGF, HBP1, HES2, HES6,
HKDC1, HMGXB3, HMOX1, HS1BP3, HSPA6, IDH1, IER5, IFI16, IL11, IL12A, IL20RB, INPP1, IRF1, ISG20, ITPKC, ITPR1, ITPRIP, JOSD1, JUNB, KCNN4, KCTD13, KDSR, KHDC4, KITLG, KLF4,
KLF5, KLF6, KLF9, KLHL21, KRT6A, LRFN4, LRRC8A, LSMEM1, LY96, MAFF, MAP1LC3B, MARS1, MDM2, MED10, MGME1, MID1IP1, MIDN, MIEF1, MIMS1, MMP10, MOAP1, MSX1, MT1F, MT1G, MT1M,
MT1X, MTHFD2, MTMR11, MXD1, MYLIP, NCF2, NDRG1, NECTIN4, NFE2L2, NFIL3, NINJ1, NKX3-1, NMRAL2P, NPC1, NUPR1, OGA, OSBP2, OSCAR, OSER1, P2RY11, PANX2, PAQR3, PARM1, PAWR, PCGF1,
PDRG1, PHLDA1, PHLDA3, PID1, PLAAT4, PLD6, PLEKHF1, PLK2, PPM1D, PPP1R15A, PPP1R3C, PRKAB1, PRKAB2, PRODH, PRSS33, PSTPIP2, PTGES, RAB3IL1, RABGGTB, RASD1, RASL11B, RBCK1, RDH10, RGL1, RGS16,
RGS4, RHBDD3, RIOK3, RN7SK, RNA18S5, RNA28S5, RNA5S9, RND3, RNF19B, RNMT, RNU1-1, RNU1-28P, RNU1-3, RNU4-1, RNU4-2, RNU6-1, RNU6-15P, RNU6ATAC, RNVU1-18, RNVU1-7, RNY4, RPL37, RRAD, RRAGC, RRP12,
RSL24D1, S100P, SAC3D1, SACK1H, SARS1, SAT1, SEPHS2, SERPINB5, SERPINB8, SERTAD1, SERTAD2, SESN1, SESN2, SGK1, SH3BGR, SIK1, SLC22A15, SLC2A3, SLC30A1, SLC3A2, SLC7A5, SLFN5, SLU7, SMOX, SNAR-A1,
SNHG1, SNHG12, SNHG15, SNHG17, SNHG5, SNHG7, SNHG8, SNORD104, SNORD13, SNORD3A, SNORD3C, SNORD3D, SNORD55, SPANXA2, SPANXC, SPINK1, SPSB1, SQSTM1, SRXN1, STC1, STC2, SUGCT, SUPV3L1, SUSD6, TAGLN3,
TBX2, TENT5C, TGDS, TGFBRAP1, TJAP1, TMBIM1, TMEM158, TMIE, TNFAIP3, TNFRSF10A, TNFRSF10B, TNFRSF14, TNFSF4, TOP3B, TP53INP1, TRIAP1, TRIB3, TRIM11, TRIM25, TRIM26, TRIM8, TRMT1, TSC22D3, TSKU, TWNK,
TXNIP, UNC5B, UPP1, USP36, VASN, VPS4B, WARS1, WBP2, WIPI1, WNK4, XAB2, XBP1, XPC, YARS1, YBX3, YRDC, ZBED11, ZBTB43, ZBTB48, ZFAND2A, ZFP36, ZFP90, ZFPM1, ZMIZ1, ZNF114,
ZNF20, ZNF263, ZNF296, ZNF317, ZNF337, ZNF34, ZNF419, ZNF425, ZNF524, ZNF581, ZNF622, ZNF627, ZNF746, ZNF79, ZNF816

Down-regulated or lower (235):
ACLY, ACTN1, ACTR2, ADAM9, ADARB1, ALDH7A1, AMOT, ANLN, AP2B1, ARF3, ARL4C, ASPM, ATAD2, AURKA, AURKB, BIRC5, BLOC1S1, BRD7, BRI3BP, BUB1, BUB1B, CABLES1, CADM1, CAP2, CBX1,
CCL2, CCNA2, CCNB1, CCNB2, CCNF, CDC25B, CDCA3, CDCA7L, CDCA8, CDK1, CDK14, CDK2, CENPA, CENPE, CENPF, CENPK, CGNL1, CHEK1, CKAP2L, CMTM6, CNN3, CNR1, COL5A2, COLGALT1, CRIM1,
CTNNAL1, CXCL6, DEK, DEPDC1B, DHCR24, DHFR, DLGAP5, DONSON, DSCC1, DSN1, E2F2, ECT2, EDIL3, EFEMP1, EGF, ELOVL5, ELOVL6, FABP7, FAM111A, FAM171A1, FAM20C, FEN1, FHOD1, FIGNL1, FOXM1,
FRMD4A, FSTL1, FURIN, GALNT11, GCA, GINS2, GNG12, GPC4, GPM6B, GPSM2, GTF2IP1, GTSE1, H2AX, HIBCH, HIP1, HJURP, HLTF, HMGB3, HMMR, HNRNPA1P33, HOXB3, HSPE1, ID3, IFFO2, IPO9,
ITGA4, ITGAV, ITPRID2, KIF11, KIF14, KIF15, KIF20A, KIF20B, KIF4A, KIFC1, KPNA2, LIMA1, LIMCH1, LMNB1, LOC644936, LPIN1, LRP11, LYPD6, MAMLD1, MAP3K5, MARCKS, MCM10, MCM2, MCM3, MCM4,
MCM5, MCM6, MELK, MIR1228, MIR586, MIS18BP1, MIX23, MKI67, MOXD1, MSH6, MXD3, MYH10, NACC1, NCAPD2, NES, NETO2, NEXN, NFIB, NLGN1, NREP, NT5DC2, NUSAP1, OIP5, PABIR2, PABPN1,
PACS1, PARP1, PBK, PEG10, PGM2, PGM2L1, PHLPP2, PIMREG, PKM, PKMYT1, PKP2, PLEKHG1, PLK4, PLOD2, POGLUT3, POLQ, PPDPF, PRC1, PRR11, PTGES3, PXYLP1, RAB11A, RAB28, RAB4A, RAD51AP1,
RB1, RBL2, RDX, RFC4, RNF145, RNF26, RRM1, RRM2, RYR2, SACK1D, SAMD1, SAPCD2, SEPHS1, SERTAD4, SFRP1, SH3BP1, SHROOM2, SLAIN1, SLFN11, SMAD3, SMARCC1, SMS, SMYD2, SORT1, SOX2-OT,
SOX3, SPDL1, SYNJ2, TANC1, TBC1D10B, TBL1XR1, TFAP2C, TFDP1, THBS1, TIMELESS, TIPE1, TK1, TM4SF1, TMEM109, TMEM14A, TMEM237, TMX3, TOP2A, TOPBP1, TPGS2, TPX2, TRIP13, TSPAN14, TSPAN15, TTF2,
TUBA1A, TUBB, TWSG1, UCP2, UHRF1, USP13, VOPP1, WDR76, ZDHHC12, ZNF395
